RPL13
Homo sapiens, Harmonizome dataset LINCS L1000 CMAP CRISPR Knockout Consensus Signatures

ribosomal protein L13. Ribosomes, the organelles that catalyze protein synthesis, consist of a small 40S subunit and a large 60S subunit. Together these subunits are composed of 4 RNA species and approximately 80 structurally distinct proteins. This gene encodes a ribosomal protein that is a component of the 60S subunit. The protein belongs to the L13E family of ribosomal proteins. It is located in the cytoplasm. This gene is expressed at significantly higher levels in benign breast lesions than in breast carcinomas. Alternatively spliced transcript variants encoding distinct isoforms have been found for this gene. As is typical for genes encoding ribosomal proteins, there are multiple processed pseudogenes of this gene dispersed through the genome. [provided by RefSeq, Jul 2011] (NCBI Entrez Gene Database, 6137)

Link: https://ncbi.nlm.nih.gov/gene/6137
Set type: gene perturbation
Association: gene-gene associations by differential expression of gene A following perturbation of gene B
Measurement: gene expression by L1000 assay

Increased expression (249):
GAPDH BRD2 TIMM22 NRCAM AMIGO2 ZNF281 PLCB4 IRS2 KRT7 CHGB RELB MAGEA3 GNAS IKBKE RND3 ZNF91 TSC22D2 CDH17 NEAT1 ZNF654 EIF2S3 DKK1 FOXO1 UXT SORL1
BRD4 NBPF10 IER5 PCDH9 SOX4 KLF4 PPFIA1 EIF5 BTG1 NAV2 FTH1 CUX1 OXTR EGR1 ZMAT3 PTHLH WASL AUTS2 FHL2 PRAME NCAM1 SERPINB2 LRRFIP1 MID1 PTGER4
FNDC3B CD55 EIF5B SLC12A2 HMOX1 INPP4B RGS16 PMAIP1 TAF1D GOLGA8A WSB1 JMJD6 DPP8 RPS27L DDX21 EEF1D CXADR CELF1 MIR22HG LGALS3BP RFTN1 SLC35D1 PFDN2 CCN3 LAMC2
IFI27 ZBTB38 MAB21L1 CTTN MACF1 POLG2 ESF1 TGFBR3 H2BC5 DST NEUROD1 FEZ1 PPP4R3A DDX10 AOX1 ACKR3 TKTL1 TNFRSF10B CDKN1A DAAM1 PPP2R5E CCL20 GADD45B NFKBIA FABP1
C21orf91 MICAL2 RBM39 RSRC2 TTC17 KLF5 CREBBP GNA13 DCP1A BACH2 GADD45A UGT2B17 SPTBN1 KRT81 TOX3 MS4A1 HBEGF ATF3 KLHL24 MMP12 ARID5B SAMD4A SENP6 ZBTB10 BAZ2B
ADAM10 JMJD1C ELF1 DDIT3 RBMS1 NOP53 TENT5A ETS1 DCBLD2 DNAJC2 CMAHP PICALM ZIC1 GAB2 IGF2BP2 CALB1 KLF6 EIF4G1 MKNK2 TNFAIP3 USP9X HMBOX1 SEMA3C MYH9 CRK
DUSP4 ANKRD11 IFI6 EPB41L4B SLC26A3 THOC2 COPA GTF2H2B IRS1 MICAL3 CNR1 RRAGC LPP AKAP8 TIMM9 GPA33 FOSL1 ITGA6 MPPED2 ELOB ZNF160 ANKRD12 MCL1 TNFRSF12A ABCA1
INSR SEC62 GATA6 NRXN3 THSD7A MAN2A1 FOSB INSM1 SNAI2 MARCHF3 CYP27B1 GNG11 EIF2AK3 LIF AMOTL2 TNFSF4 REV3L SRSF10 ATP10B DCT ABLIM1 PIEZO2 ITGA3 MAFG CD38
DEFA5 INSL3 GPM6A UQCRH NAA15 AGO3 ADM USP47 USP7 DNAJB2 OSBPL10 PEG10 IER2 ATP9A KRT23 ZNHIT6 FAM13B OLFM4 MCM2 FBXL12 CCNA2 PAWR MAGEA12 AGAP1 PRNP
GNL2 SNX11 HIRA CHD4 NOP2 TRIM44 ZBTB35 NFAT5 IFRD1 DUSP10 PUF60 THBS1 EP300 ATP5MJ IFI44L SART1 SS18 SLCO3A1 KIF3B MAVS GBP2 FGF9 TRIB3 CLK4

Decreased expression (246):
SIRT3 LYZ RPA3 FGFR3 POLE2 SRGN H1-10 STEAP1 TMT1A IDH2 PPP1R3C MDK TFPI PLK1 INSIG1 TNNT1 LTF BIRC5 CXCL14 CETN2 CRIP2 AMDHD2 ADD3 LDB2 DCK
DLGAP5 RAD51AP1 DCXR NUSAP1 SLC1A1 PHGDH NDN SDC2 PRKAR2B AQP3 IMPA2 FASN GAS1 TSPAN13 SEPTIN10 ECI2 PRIM1 CSTA RMI1 SNX10 PSIP1 TMEM38B MAD2L1 CCNB2 MDFIC
DHCR24 TUBA1A MSMO1 DAPK1 COL6A2 DPYSL2 GCHFR CCNE2 HADHA KIF20A AKAP7 HMMR MCM6 NRGN TNNI2 ANXA6 FRZB ACAT2 TBC1D9 WNT5A NHERF1 PGAM1 FADS1 PKM SPC25
SLC2A4RG CHMP6 TCFL5 CA2 NUDT1 CD74 MB SERPINI1 MYBL2 RNASEH2A ELOVL6 FXYD2 NPY GLO1 SUB1 PGD LBR TPSAB1 PPP1R1A SMCO4 PITX1 MCM5 NQO2 SNRNP25 MACROH2A2
CDKN2C ARID4A GNG10 TMPO ELK3 PSPH CENPU OIP5 IFITM2 TWF2 RUVBL1 CYBA CDCA3 BIN1 PCOLCE TM7SF2 MXRA8 PRKD3 PDGFRL ADCY3 FTO SLURP1 ARL3 RAPSN APOBEC3B
TK1 P3H2 TMEM106C CPVL ANKMY2 RPL39L GRAMD1C TOP2A LACTB2 CBR3 TMEM109 GOLM1 EIF4EBP1 NPTX2 NPY1R MLF1 RACGAP1 CTSK LPAR1 PCSK1N RAB13 PDLIM3 CDK1 ELN TRMT5
GINS2 CIT SPINK5 MAT2B SERPINB6 ABCC4 FBLN1 CMTM6 WFDC2 AURKB SELENOP TMSB15A TCEAL9 RCAN3 SERPINB3 PLGRKT ZDHHC4 CRABP2 CDT1 ENPP4 TECR LSM2 NT5DC2 KLHDC3 PIMREG
ALDH3A1 ABHD10 CST3 SIX1 CEBPA GPX3 SORBS3 PBK KIF11 SPRY1 SPCS3 CDCA4 OCRL SCD SPARC DALRD3 GPX1 SPA17 ACADM ASF1B TM4SF1 LCN2 CALR HSD17B8 PCNA
CFI HPF1 RBM47 ENPP2 MMD LYPD1 LRRC17 GINS1 CBR4 UBE2N IDI1 AKR7A2 ISOC1 THY1 ANP32E FABP5 LAMP5 MBOAT7 PAFAH1B3 PRDX3 TSPAN6 FANCG POLD1 CYP1B1 NDFIP1
HSDL2 PSRC1 ANPEP RRM2 NAE1 EAPP VWA1 PLPP3 EEF1A2 PXMP2 TPM2 TNFSF13B NEIL3 TTN FOXM1 STMN1 TCAP PDZK1 BGN TNFAIP6 SPAG5
